Organism: Homo sapiens
Source: Enrichr library LINCS L1000 Chem Pert
Set type: genes differentially expressed after treatment with a drug or compound
Resource: https://clue.io/

Up-regulated or higher (195):
LGALS3, CAMLG, CIRBP, RIOK3, FABP4, KDM5B, RARRES1, ATP9A, CSGALNACT1, SYNE2, FOXO1, TPM1, TMEM140, ANKRD36B, NFE2L1, SLC1A1, AKR1C1, CDIPT, TFPI, TPP1, VCAM1, SLC38A2, EPS8, CALCOCO2, LXN,
TFPI2, GAS6, SNCA, PPL, ZBTB16, SAT1, LAMP2, RETREG2, POLD4, SC5D, SYNE3, GADD45A, SULF1, SLC35E2B, CCN5, CREBL2, NNMT, RAB13, NPC2, CXCR4, IL1R1, JUP, WIPI1, DCN, CDK19,
DUSP1, ZNF277, HMOX1, GPX3, FOXO4, H1-0, NOX4, FXR1, STC1, ARMCX1, GBP2, GPX4, VNN1, ADH1B, CBLB, FAXDC2, TSC22D3, MAFF, NDRG1, MYO6, RNASE4, CALCOCO1, COMP, ADIPOQ, TNS3,
MARCHF8, HECA, SGK1, TNS1, C1RL, GABARAPL1, FBN1, MYO1D, IGBP1, ANGPTL2, DHRS3, CTSK, MFAP5, FHL1, CD59, PLIN1, LEPROT, H2BC5, PAPSS2, GHR, KLHL24, PXDN, INSR, COX7A1, DEPP1,
OPTN, SFXN3, GULP1, SPSB3, SOX4, ABCC3, TIMP2, NFIL3, BNIP3L, H2AC6, GPRC5B, AHNAK, C1S, SOD2, TXNIP, VTCN1, AKR1C2, SERINC1, RTL8C, ATF4, CDKN1C, PLAAT3, TP53I3, HLA-E, RAB9A,
VPS13C, ABCA8, LEPR, CD99, CFD, STX7, ORAI3, RND3, DDAH2, ERBB3, WDR45, DYNLT3, GPNMB, VAT1, SELENOP, CTDSP2, MARCHF2, TUBA1A, PNRC1, WDTC1, PBXIP1, ANXA4, FOXN3, H2AC25, MAN1A1,
PLIN2, FZD7, GSN, YPEL5, HSD17B11, SLC7A7, SIDT2, GADD45B, PROM1, C14orf132, NUPR1, CITED2, CD55, TNIP1, ADIRF, GAA, RASGRP1, NMRK1, WDR13, PTK2, SNHG32, CCNG2, LTBP2, SERPINF1, KLF9,
IDS, PHYH, EGFR, SH3BGRL, RGS2, ITGBL1, FTH1, C1R, PIK3IP1, BTG1, ARMCX6, GLUL, FEZ1, TCEAL4, DNAJB2, ITGAV, APOD, PINK1, IRS2, HBP1

Down-regulated or lower (145):
MCM2 KIF20A MCM4 MLEC C1QBP CCT5 MCL1 PNP GLIPR1 PHGDH ASF1B NOP16 CCND1 FABP5 SEH1L AQP3 CXCL1 TACC3 DBF4 PPAT GINS2 NRG1 POLR1G CDC25A SLC25A32
PFAS PNO1 MCM7 CDC6 PUM3 SLIRP FOSL1 PITX1 EXOSC2 SNRPE BAG2 MYC EZH2 FAM216A VRK1 IFRD2 DTL LSM7 TSR1 SHCBP1 FGFBP1 CCND2 IARS1 HSPE1 SERPINB2
ATP1B1 UCHL5 MCM3 PARP1 NOP56 CACYBP EIF5A LEF1 SDF2L1 CD320 SNRPD1 GART CXCL14 WDR77 POLR3K FASN PUS7 LRP8 CTPS1 PCLAF HSP90AA1 ODC1 UAP1 SDC1 EREG
ABCE1 GBP1 EIF2S1 PGC MCM10 LIG1 EXO1 RANBP1 POLR3G PHLDA1 ATP5MC1 MYBL2 FEN1 SEC23B SRSF7 HSPD1 ENO1 NXT1 TRIP13 NME1 DUSP2 WDR3 CYCS PCNA RRS1
NOLC1 PA2G4 FKBP11 PRPS1 GAL UCK2 S100A2 MRTO4 FKBP14 PLK1 WDR12 RUVBL1 NET1 PAICS BOP1 TYMS MCM5 MAK16 SORD TFAM EIF4E EIF4G1 HBEGF BLMH GINS1
DLC1 PHLDA2 CCNA2 FERMT1 SRM MYCBP MCM6 ABCF2 RRM2 RFC3 LMNB1 ELOVL6 DKC1 DLEU1 EIF4EBP1 QDPR CSE1L PPIF BAZ1A HNRNPAB

Gene list: LJP006 MCF10A 24H-GSK-2126458-3.33
